Organism: Homo sapiens
Source: CM4AI KOLF21J CRISPRi Gene Perturbation Atlas, Harmonizome

Up-regulated genes (227):
VAT1, MUCL3, MIS18BP1, CLEC4F, EMX2, PACRG, TMEM236, BHLHA9, WFDC11, LRP8, CALR3, TFAP2A, MB, ISL1, CFAP157, RNASE6, RGPD4, SPINK14, SLFN12L, FGFBP1, PRH2, ITCH, CACNB4, TNIP3, AHNAK,
FOXP3, RNASET2, CD79A, S100B, FMOD, ZAR1L, PLA2G6, TMEM101, DYTN, ASB5, TLE7, AANAT, CFAP107, CHST5, NLRP10, RSPO3, CFHR4, UPB1, SLC6A2, CCNI2, PSG8, STYXL2, REN, ASCL1, PPME1,
SPATA31G1, AWAT1, GJD2, TEX13C, FAM246C, SPMIP11, CNTN1, FCER2, EPX, HEY2, C3AR1, CARD16, PRPH, GAB2, AVPR1B, CNOT2, LGALS2, TSPAN17, KRTAP5-2, LEAP2, LDB3, LRRC46, GPR37L1, LRRC63, SLC4A1,
PTTG1IP, THPO, HMX1, MUTYH, LIPJ, CATSPERZ, LY96, GCGR, INTU, RSPO1, OR6B1, H2BC18, GJC2, F2, NANOS3, PDYN, ARHGDIB, GDPD4, KCNV1, GREB1L, UNC13C, ATP2B3, VCX3A, STKLD1, RLBP1,
PRM1, TFAM, TMIGD3, SRP54, PCDHGC5, TM6SF1, TRPM5, IGFL3, MOCS3, ABLIM3, CHI3L1, TSC1, AMH, PNMA6F, NOTUM, PHF21A, PCDHGA12, MAZ, TTC36, AQP6, REG4, FBXO36, PRR29, RAPGEF3, CD68,
SGK2, RFPL3, TTC24, KIF12, GNG5B, IRX4, HRH1, SKOR2, LAMB3, NOTCH2NLC, PLCXD3, SPAAR, RGS11, RSAD2, CLCNKB, GPR35, CMC2, TRIM10, TMPRSS11F, CD200R1, UTS2B, SMIM24, TEX101, POC1B-DUSP6, VWA7,
RHCG, MUC20, NUDT9, GP1BB, RNF25, PRSS37, CD19, B4GALNT1, RSPH10B, PAGE2B, HBG2, CPA3, IL12B, SERPINB7, B4GALT1, SIX3, CLDN16, IFT20, FOXP2, SEMA3G, TYR, HELZ2, SQOR, SLC6A13, GUCY1A1,
GPR6, GARIN4, SMAD3, TOPAZ1, SORBS3, DHFR, SCG2, SPTBN5, TMEM176A, ZMYND10, RASA4, SCRT2, SCGB1A1, KLK15, PAPSS1, RPL3L, UNC45B, ANKRD30A, DDX20, RNF187, HEPACAM, PRR18, DYDC1, TEKTL1, CD300LF,
RAB36, C2orf66, TRIM60, KCNJ15, MEIOSIN, MYMK, KRTAP13-4, TCERG1L, MIA, AP5S1, CMPK2, XKR3, C8orf90, RBM15, S100G, EFCAB12, C22orf42, NTRK2, GNRH2, PDCD1LG2, FZD1, UGT2B7, GDPD3, FCN1, EPHA4,
SYCP2, MS4A1

Silenced gene: CAND2
